Prinomastat-500 uM in DMSO-Rat-Primary rat hepatocytes-0.67d
Rattus norvegicus, Enrichr library DrugMatrix

Set type: genes differentially expressed in rat or human cells and tissues after a compound
Resource: https://ntp.niehs.nih.gov/drugmatrix/

Up-regulated or higher (303):
Ssr2, Cox17, Stat3, Amfr, Ctsf, Ncln, Abcb11, Mag, Rbbp7, Acadvl, Slpi, Alcam, Fads1, Sf3b2, Mrfap1, Faap24, Rpl6, Tmem147, Rbpms2, Plaa, Ccnt2, Ibsp, Afg3l2, Commd8, Vdac3,
Cyb5a, Cacybp, UGT1A6, Comt, Nipsnap3a, Hcfc1r1, Acsl4, Copb2, Wdr12, Ubl4a, Acaa1b, Msmo1, Adh1c, Slc35f5, Psmb4, Rnf10, Etf1, Hnrnpf, LOC120102456, Lrpap1, Akr1b15, Klf6, Rpl10, Npm1, Sec22b,
Serpina3m, Pdcd2, Hspb8, Acaa2, Gspt1, Psma1, Zc3h15-ps3, Dnajc3, Oser1, Atp5f1c, Mpp1, Pdcd6, Atp6v0b, Ptpn11, Puf60, Mgmt, Rnf130, Cul3, Med1, Sc5d, Ube2b, Bnip3l, Smad5, Pelo, Ddx1,
Idi1, Plbd2, Chst10, Abcf2, Prelid1, Cisd1, S100a10, Pacc1, Ugdh, Tceal8, Acot9, Cyp1a1, Paics, Nptxr, Mrpl53, Adprs, Rps20, Mrpl9, Tardbp, Cnppd1, Hmga2, Cib1, Ubqln1, Crot, Cavin3,
C4bpa, Ppp2cb, Tpp1, Rufy1, Ak3, Banf1, Sigmar1, Baat, Eif2s1, Psmc4, Dnase2b, Cp, Lamp1, Adora3, Tubb4b, Vegfa, Gpnmb, Serping1, Gdi2, Clta, Snw1, Hadh, Eef1b2, Fth1, Comtd1,
Rpsa, Mrps18b, Cyp2c6, Txnl4b, Mrpl16, Mgat3, Gadd45a, Ldhal1, Atp6v1c1, Slc2a1, Sod2, Rpl39, Fcf1, Pdk4, Rnps1, Acsl1, Akt2, Csde1, Enpp3, Hnrnpa1, Lamp2, Serpina3n, Cyp2c22, Pgrmc1, Gc,
G0s2, Chmp5, Ap1ar, Ccdc47, Pole4, Zfp36l1, Slc17a5, Eif3a, RGD1563521, Gabarap, Hadhb, Prpsap2, Fam162a, Rhoa, Taldo1, Ctsl, Ywhah, Ddx24, Rexo2, Decr1, Txndc12, Mrpl30, Xpo1, Atp5f1d, Rps11,
Dapk1, Atp1b3, Eif2s2, Grn, Cdkn1a, Ran, Mrps5, Anp32a, Chordc1, Acox1, Srxn1, Creg1, Arl8b, Kpna3, Slc3a2, Canx, Apoa5, Sars1, Nop53, Scn4a, Bcap31, Cnot8, Acsl3, Hprt1, Pabir1,
Itgb1, Mif, Cnot7, Cstb, Ccng1, Btf3, Top1, Snrpb, Rps19, Psmd4, Pmvk, Ybx1, Uhrf2, Cpt1a, Wbp2, Hnrnpk, Ccdc86, Hectd1, Ppcs, Popdc2, Gbe1, Osgin1, Hspa8, Rpl23, Ppm1a,
Pcbp1, Dnlz, Rps6, Marchf6, Tbca, Uap1l1, Apoe, Psme3, Mrps35, Mgst1, Hmox1, Polr2i, Atp6v1h, Sdcbp, Rpl12, Tmem205, Nupr1, Secisbp2l, Rab5if, Cycs, Wdr83os, Pnpla2, Ifrd1, Cyp3a23-3a1, C18h18orf32,
Plpp5, Gk, Psmb3, Map2k1, Vps51, Sert1, Hspe1, Kcna2, Sypl1, Inhbe, Pmm2, Park7, Pdrg1, Akr1a1, Dusp2, Tnfrsf12a, Glmp, Txn1, Ddx27, Nme6, Larp4b, Psma4, C9, Asns, Psmd2,
Adm, Mrpl41, Tpm4, Gsta2, Pitrm1, Hspa5, Apoa2, Abcf1, C1h11orf98, Lamtor2, Ciao2b, Ninj1, Prph, Ebpl, Nlgn2, Gars1, Perp, Pecr, Mmp2, Washc2c, Sdhb, P4hb, Dgat2, Tacr1, Ybx3,
Glod5, Trappc1, Atp6v1a

Down-regulated or lower (297):
Pnp, Tceal9, Nek7, Pdcd6ip, Babam2, Rps8, Pnrc1, Itpa, Serpinb9, Cnp, Tmem50a, Lcn2, Cd14, Abhd2, Dpp4, Snrpel1, Jun, Arl2bp, Ttc19, Rheb, Dsp, Alad, Asgr1, Tsen34, Plpbp,
Actl6a, Fetub, Cfi, Cdo1, Samm50, S100a16, F5, Wfdc2, Ap2m1, Pah, Ctnnal1, Carhsp1, Macroh2a1, Crym, Creld2, Atp6ap2, Atp5mf, Acta2, Rnf128, Larp7, Ugt2b15, Stt3b, Serpina3c, Ndufb7, Prdx2,
Sh3bgr, Sptbn1, Pgap6, Fbxw5, RGD1564906, Exosc4, Mterf4, Itih3, Btbd2, Kansl2, Ndufaf8, Pkdcc, Pts, Pmpca, Fez2, Cebpd, Mpst, Tmem97, Apcs, Nme1, Cdh1, Hsd17b6, Bex3, Bri3, Rraga,
Mrpl17, Gnpnat1, Cope, Bzw1, Papolb, Tgm2, Use1, Selenow, Cdc42, Kdelr2, Psma5, Dynll1, Prdx1, Rps10, Slc22a18, Agrn, Uqcrh, Flna, Ptpn21, Rarres2, Wsb2, Swi5, Ndufa3, Cdh17, Smpd1,
Irak1, Rps17, Acta1, A2m, Shmt2, Rpl29, Psmc5, Rras, Med11, Yipf5, Bola1, Cisd3, Fam98a, Myh9, Pgk1, Rab11a, Lypla2, Klc1, Sub1, Lsm5, Selenof, Bsg, Mtarc2, Clns1a, Tagln,
Bckdhb, Ca3, Ube2g2, RGD1561181, Cr1l, Cfl1, Psmb9, Arfrp1, Ptgr1, Tnip1, Slc31a2, Dhrs1, Serpina10, C1h11orf58, Jtb, Cav1, Cldn3, Ccl2, C2, Hrg, Ndufb5, Mat2b, Plaat3, Gstt3, Vtn,
Ndufb11, Acad8, Psme2, Atp5mc2, Timcc, Ostf1, Glul, Ddi2, Palm2akap2, Upb1, Stap2, Mal2, Sft2d2, Pfdn1, Eif4ebp1, Acp5, Maob, Gpx2, Tnfaip1, Rnls, Itm2c, Acadl, Urah, Tmem254, Alb,
Cd63, Cxcl11, Gstm1, F10, Orm1, Psme1, Kat2b, Cxcl1, Usp18, Tuba1b, Epcam, Cd276, Rbis, Apoc1, Atp5pb, Micos10, Gadd45gip1, Tm4sf4, Ppp1cc, Sult1a1, Arl6ip5, Ythdf3, Npc2, Rrp7a, Unc50,
Ptcd3, Pkp2, Ccz1, Ndel1, Higd1a, Dstn, Calm2, Naxe, Pgam1, Ube2r2, Cxcl9, Ang, Rnase4, Csrp1, Tmem43, Mrpl27, Pdlim1, Tpd52l2, C1qbp, Tmed9, Pttg1ip, Ddx42, Nipsnap1, Vps29, Urod,
Tle5, Ndufs7, Tmem223, Hp, Rbp1, Selenbp1, Pon1, Ddx50, Psmc1, Tmbim6, Rpl32, Mtmr11, Pdia3, Ttyh3, Emc10, Lurap1l, Phlda3, Cox5a, Ilk, Stradb, Rbm8a, Timm23, Hspbp1, Nr0b2, Dlc1,
Nedd8, Fads3, Gstp1, Yrdc, Hnrnpm, Apoa1, Cacul1, Nme2, Ndufb8, Ola1, Sod1, Psmg1, Vps25, Rnf19a, Nme3, Havcr1, Xpo7, Rras2, Lgals3, Srsf11, Ephx1, Mrpl28, Vps9d1, Azgp1, Rack1,
Tcp1, Tes, Slc25a3, Mrps30, Ccn2, Rps3a, Spp2, Nherf1, Tagln2, Osbp, Atp5po, Psma6, Polr2g, Fcgrt, Tpt1, Ldha, Grhpr, Cpb2, Akr7a3, Hmgn3, Mdh2, Wdr13
